# CPC012 A375 6H-BRD-K59488055-10.0

Organism: Homo sapiens
Source: Enrichr library LINCS L1000 Chem Pert
Set type: genes differentially expressed after treatment with a drug or compound
Resource: https://clue.io/

Up-regulated or higher (17):
NEU2 BATF ARHGAP19 TRAPPC3 LHCGR NRSN2 CRBN CEP76 PIN1P1 HUS1 PTMA IGKC SRCAP NRTN CCKAR NOTCH1 DRD1

Down-regulated or lower (4):
- ACO2 (aconitase 2)
- ATP2C1 (ATPase secretory pathway Ca2+ transporting 1)
- TMEM109 (transmembrane protein 109)
- NTRK2 (neurotrophic receptor tyrosine kinase 2)
